Organism: Homo sapiens
Source: Enrichr library LINCS L1000 Chem Pert
Set type: genes differentially expressed after treatment with a drug or compound
Resource: https://clue.io/

Up-regulated or higher (112):
ABCD3, ACO2, ADH5, ADRA1A, ADRA2A, ADRA2B, AGPAT5, AHNAK, AK2, AK5, APBA1, APOBEC3A, ARFIP1, ARHGAP33, ARID5B, ARMH3, ATF4, ATP6V0E1, AURKA, AURKB, B4GALT3, BABAM2, BAIAP3, BCAP29, BEND5,
BEX4, BTBD2, BTF3P11, BUB1, C11orf71, CACNG5, CALD1, CAMKK2, CASP6, CCDC25, CCDC59, CLCC1, COL1A2, COPZ2, CSHL1, CTRB2, CYP1A2, CYP3A43, CYTH1, DNAH3, DNAJA2, DOT1L, DPM3, DYRK1B, EDA,
EDA2R, EHD2, EIF3M, ERG, ERG28, FAH, FAM184A, FLT1, GATA3, GLP2R, GNAT1, GNL3L, GRM5, GUCY1B1, GULP1, HBB, HEMK1, HNRNPH2, HPCAL1, HS3ST3A1, IFRD2, IFT81, IL16, INF2, ING1,
INTS3, KIAA0753, KIF2C, LAP3, LGI1, MAP7D1, MBNL2, NALF2, NPHP4, NQO2, NT5DC2, PCM1, PDIA5, PFKL, PHKB, PKLR, PLXNA1, POU5F1P4, PRCP, PRDX1, RANBP9, RASGRF1, RGS5, RNH1, SERPINB3,
SIKE1, SLC22A1, SLC38A6, SLC3A2, SMNDC1, SMYD3, SSTR3, TBC1D31, TRIM13, TRPM3, WIPF2, ZWINT

Down-regulated or lower (49):
ATP2A3, HDAC6, CXCL2, CYP3A43, TM4SF1, DDX28, AMACR, NR0B2, JPT2, OR7C1, SH3BP5, FZD1, NR0B1, SPICE1, CDH6, KCNK5, CMAS, ZNF365, CAT, INTS9, C6orf62, HNRNPAB, XBP1, CDC16, PAN2,
CYLD, TAPBPL, LMX1B, FDFT1, BIN1, AKR1B1, PRAF2, SERPINA6, PRPF18, MVB12B, NR3C1, FAM149B1, BHLHE40, FAM149A, CARMIL1, SPAG7, TFAP2A, ASPN, PODNL1, KCNJ12, RAC2, CHRNA4, CA4, NPR2

Gene list: CPC002 HCC515 6H-ly 288513-10.0
